# CPC007 A375 24H-BRD-A84909344-10.0

Organism: Homo sapiens
Source: Enrichr library LINCS L1000 Chem Pert
Set type: genes differentially expressed after treatment with a drug or compound
Resource: https://clue.io/

Up-regulated or higher (39):
ALDH3A2, ASS1, FRZB, ATP6V1E1, PTK2B, ARID4B, CD55, CASP8, AASS, ZNF783, ZNHIT3, AOC2, CDKN2D, ZNHIT6, NOX4, ITGB5, ZXDB, MTERF3, PATJ, APPBP2, AMDHD2, APOE, PTPRJ, BTF3P11, NTRK2,
DLEC1, C5, AKT1, CD40, ABI2, COPZ2, ASRGL1, CCND1, NOTCH1, ZNF79, ZNHIT2, ADAM10, FOXG1, DTX2

Down-regulated or lower (35):
FGF8 APMAP CCKBR H2BC8 CTDSP1 CGREF1 LINC00574 ABR BRD4 PUF60 FUT9 HLA-DRA RREB1 JMJD7 ENPP1 NR2F6 CTAGE11P REEP4 CD207 PNLIPRP2 CCL19 CACNB1 AAGAB AURKA TMEM230
FAM120A RPA1 CDC14B DRD1 RNH1 NPEPL1 ADAMTS2 DENR ABCC8 APEH
